AKAP11
Homo sapiens, CM4AI KOLF21J CRISPRi Gene Perturbation Atlas, Harmonizome

Up-regulated genes (207):
SNX31, CHRND, CAMLG, SLC10A5, ROPN1B, S100Z, IQCF3, TNPO1, GOLGA6L4, ADAMTS4, AKR7L, HIF1AN, HSD3B7, BTNL2, G2E3, POMC, AMPD1, COX7A1, SOX1, FBP1, BCL2L15, TTLL10, C9orf43, CACNG2, S100A1,
LMNB2, LIPG, MMP12, TUBA4B, OC90, TICAM1, CATSPERD, MISP, JRK, TUG1, SCEL, RXFP2, ATP13A4, NPC1L1, GCM2, LRRN4CL, LY86, OTC, NPAS4, EPHA5, TM4SF19, CDK5R1, OR3A1, CCER2, WDR87,
MIP, UPK1B, GNL3L, GRIN3B, PRDM12, PSAPL1, LRG1, SERTM2, SPMAP2, CLNK, SNTB2, DCAF12, RALA, CSF1R, SOHLH2, TMEM45B, THEMIS, MYMX, DRC1, SLC35G6, KCNT1, ITGB5, PRR15L, C8orf89, TAF7L,
KCNJ8, ITPKA, SLC25A41, DNAAF1, WNT4, CCDC178, KIF3B, SBNO1, SHD, PDCD1, RPL3L, CTRB1, CFAP65, LDHC, GPR35, CFHR4, PIGW, GDF9, POTEI, BUD23, KLHL6, SIGLEC15, NRGN, LOC124909439, MZB1,
EXOC8, GPR61, COL20A1, CTXND2, MEA1, LIPA, SIGLEC11, ACTR3B, C11orf86, LRRC31, CD79A, PLA2G12B, EPHA10, PPIP5K2, CABP5, DGKK, COMP, EDA2R, RHAG, LDLRAD2, NSMCE3, HOXB1, OVOL3, GPN2, IL1A,
FPR1, HMGN2, SENP2, CCR6, TMEM204, SRGN, NTRK1, FHL2, LSAMP, CIROP, CHRNG, LY6G6D, SNX12, LEP, GARIN6, MUC22, PDZD9, ITGB2, CAPNS2, DCN, RLN1, DEFB109B, FAM24A, TMEM163, PXMP4,
BTNL3, ZNF775, EVPL, PTP4A1, TBC1D3B, GPR55, REN, IER5L, TMEM272, SPRR2F, ARL6IP1, AKR1C2, WNT9B, PRAP1, CNTF, MESP1, H3-7, DLK1, EPYC, MEIOSIN, ING2, C11orf16, TIGD3, POU3F2, CLMP,
GAD1, SDR16C5, EGR2, FCER1G, GH2, KLF1, TMEM236, PRPF4, CTAGE9, OTOF, S100A3, TBXA2R, DNAH8, ITIH4, RLIG1, POLR2M, OR1C1, PORCN, PRR35, DYNC1LI1, CRLS1, SEMG1, CES4A, CYP27B1, TRAF5,
ARL17B, GPR50, MEIKIN, ZPBP, NRCAM, SAG, PCDHAC2
